Organism: Homo sapiens
Source: Enrichr library L1000 Kinase and GPCR Perturbations
Set type: genes differentially expressed after knockdown, knockout, mutation or overexpression of the named gene
Resource: https://clue.io/

Up-regulated or higher (300):
AAK1, ABL2, ADAM20, ADAM30, ADAM8, ADAMTSL4, ADARB2, ADCYAP1R1, ADORA3, ADRB3, AFF1, AIRE, ALK, ANKRD1, ANKS1B, ANXA2P3, ASB7, ASMT, ATF7, ATF7IP2, ATXN8OS, AVEN, BAHCC1, BCAN, BRWD1,
BTNL2, BTRC, C1orf35, C6orf15, CABP2, CACNA1B, CACNA1F, CACNA1G, CADM3, CAPN10, CASR, CBL, CCDC82, CCL23, CCNJL, CCT8, CCT8L2, CCZ1, CDK13, CDK5R1, CDX2, CFAP410, CIB2, CIITA, CLK3,
CLOCK, CNGA3, CNNM2, CNOT4, CNTN5, COL19A1, COPS7B, CPNE6, CRHR2, CRTC1, CRX, CRYBA1, CSF2, CST8, CTC1, CTNNA3, CYP7B1, DAB1, DCAF7, DDX25, DIDO1, DISC1, DKFZP434A062, DNAH9, DNAJC28,
DNAJC6, DRD3, DYRK1A, EHD4, ELAC2, ELF4, ETV3, EXTL1, EYA3, FAH, FAM182B, FBXO22, FCGR1A, FN3K, FNDC8, FOXC2, FOXD3, FOXN1, GABRG3, GABRR2, GART, GAS8-AS1, GGTLC2, GIT2, GJD2,
GLP1R, GNAT1, GNB3, GPR50, GRIA3, GRIK1, GRIK4, GRIK5, GRIP1, GRM8, GSTT4, H2AC4, H2BC9, HAP1, HBEGF, HCG9, HCRT, HCRTR1, HEYL, HLA-DOA, HLA-DRB6, HRH2, HS3ST3B1, HUNK, ID2B,
IDUA, IFNA10, IFNA17, IFNA6, IGLV6-57, IKZF4, IL12A, IL17A, IMPG2, JAK3, KCNA10, KCNG2, KCNJ5, KCNQ4, KIR2DS1, KLF17P1, KLHL35, KMT2D, KPNA6, KRT19P2, KRT37, KXD1, LAMA1, LDAF1, LFNG,
LGI2, LIMK1, LINC00474, LINC01565, LINC02249, LOC100129648, LOC100130331, LOC100507284, LPAL2, LPAR4, LRIT1, LRTM1, LYPLA2, LYPLA2P1, MAD2L1BP, MAP2K5, MAP7D3, MAPK11, MASP2, MAST2, MC3R, MED25, MGAT5, MIF, MKRN3,
MLLT10, MOB3B, MPIG6B, MSTN, MYH15, NCAM1, NCOA3, NDOR1, NECTIN1, NEU2, NEUROG1, NRXN1, NTN1, NTN3, NUDT7, NYX, OGA, OPRK1, OPRL1, OR10H2, OR1F2P, OR2W1, OR7C1, OR7E19P, OTOF,
P2RY1, PAPPA2, PCDHGA1, PDE6H, PDGFB, PDX1, PFKFB2, PFKL, PIK3C3, PMCHL1, POFUT2, POLG, POU3F3, PPARD, PPP1R2C, PRCC, PRDM9, PRKAG2, PRMT2, PRPS1L1, PTPRA, PTPRT, PWP2, QTGAL, QTMAN,
RABEP2, RABL6, RASAL2, RASSF8, RBMXL2, RGSL1, ROBO4, ROS1, RP2, RPA4, RPL18, RPS15, RPS6KB1, RSU1, RUNX1, RXFP3, S1PR2, SCAMP1, SCN10A, SEMA3D, SETD4, SHPK, SIGLEC6, SIGLEC8, SIKE1,
SLC25A42, SNTB2, SNTG2, SOX15, SPR, SPRYD7, SPTBN5, SRRT, ST20, STAM2, STRADA, SULT4A1, SYNGR4, SYP, SYT13, TAF1, TAPT1, TBC1D22B, TBR1, TBX4, TBX6, TCL6, TCP10L3, TGFBRAP1, TLE6,
TLL2, TMEM238L, TRAV8-3, TRGV5, TRIM46, TRPM3, TSC22D2, TSPAN2, TUB, TULP1, URB1, USH2A, USP2, USP46, VPS11, YIPF4, ZBTB40, ZFP64, ZFR2, ZMYM5, ZNF211, ZNF324B, ZNF384, ZNF471, ZNF79

Down-regulated or lower (300):
VPS13A, ZCCHC4, LINC01963, PADI4, STXBP2, TRIM48, FRMD4B, BAP1, HIF1AN, NLE1, MCF2, TMEM186, IFNA1, KIF20B, ATP6V0A1, TEX41, BTN1A1, ZNF688, DDX19A, APBB3, LOC100505960, KLHL22, ST8SIA5, TESMIN, KIF24,
RPS12, CASP8, CCL24, IQSEC1, LOC100287483, TOP3A, SIRT4, DOK4, AKR1C4, MFAP3, H4C6, CFAP46, DGKQ, ZNF280B, KIAA1549L, AP4S1, LHX1, MCPH1, CDKAL1, LBX1, PPP3CB, CREB3, CACNA1C, LRRC8E, SPICE1,
NOP14-AS1, PDE6B, KIDINS220, PCMT1, TDRKH, VDAC1, IP6K1, GMCL1, FPR2, FSTL4, USP29, GOLGA2P5, KCNMA1, MOGAT2, BMP8B, BMP15, TMEM39A, CHMP4A, FAM86C1P, ACRV1, CDH6, TRMT44, PEX5, ZNF41, CCDC144A,
RFC1, SEC14L3, TIMM9, ZNF467, ASB4, RGS14, KLRA1P, BRDT, PPP1R3A, CTDSPL, TXNRD2, SLC19A4P, B4GALNT1, NFX1, MEGF9, HRH3, CSF3R, FFAR2, GPR6, OR2H1, FGF6, DBF4B, RAX, INCENP, ZNHIT2,
ZSCAN12, MEGF6, C10orf95, RPS14, FAM186A, PCDHGA11, RPL7, BEAN1, FAN1, PCDHGA9, HOXB8, EEF2KMT, DYRK1B, ARID4B, CEP162, GH2, SPAM1, N4BP2L1, LILRA6, HFE, LRRC75B, MON2, ZNF814, LOC100507424, TCP10L,
OPRM1, NTHL1, HROB, PCNX2, MNDA, EDRF1, IL23A, PSME4, C3orf18, LYZL6, ALLC, SGF29, GCNT4, RNF34, ZIC4, RPS2P45, HDAC6, GLI2, NEU3, CYSLTR2, LINC00588, SLC9A8, SOX14, SLC5A5, NFKBIB,
SIK2, ZNF76, POPDC2, PREX2, PDE10A, LOC100287387, FKTN, GDF9, ACSM1, TTC12, HAUS5, DYNC2LI1, DNAH2, CLBA1, TSKS, ZNF257, TSC2, FNDC11, HIRIP3, ARNT, DHRS12, CENPM, PPIAL4A, THPO, MTMR7,
FLJ13224, TJP1, OGG1, PYGO1, RECQL5, SLC9A7, JPH3, HNF1A, GIPR, RPS29, SETDB1, CTAGE11P, BICDL1, IFT38, ADAM5, NUP214, MYT1L, TRPC2, BAIAP2L2, NAG18, NDST2, EDDM3B, SLC8A1, TUT7, RPSA,
CYLC1, NDUFB11, ZNF205-AS1, DNAJA3, CMA1, NME1, FAM90A1, TTC21B, CAMKK2, BRD3OS, MPL, ZNF324, GALR1, IMPG1, KNL1, MATR3, PTPRJ, LIMD1, RNF31, LRRTM4, MRM1, GADD45GIP1, ING4, LOC729799, CLSPN,
AGFG2, JTB, MBTPS2, TRAFD1, SIGLEC9, MYRF, FLJ21369, FGF18, UCP3, MAFK, ABLIM1, NME8, TOX4, RAD51, RGS11, RAB40C, OCLM, SCNN1D, ADGRE3, TADA2A, CYCS, TK2, HTR3B, XAB2, SCAND2P,
NDUFAF5, DPF3, ITFG2, FAM86B1, MRPL28, HTR5A, MYCBP2, MYO3A, KCNA2, BORA, KLF12, SLC25A30, ZFP37, TADA3, LOC51145, RPS6KB2, ATP2A1, ZNF821, ULK1, C5AR2, LDB3, ZNF3, POLD4, TRPM1, ATP11A,
CDC25C, PSMD4, IL17RC, YY2, GLE1, UNC93A, HERC3, TPT1, LRP3, AKAP11, MYNN, BET1L, CRACDL, LRRC20, LMO7, BPNT1, TAS2R7, MKRN7P, RANBP10, PRKN, PSME2, KLK14, OR6A2, MAPK1IP1L, AIP

Gene set: STK11 knockdown 96h A549
